Gene list: CPC015 HEPG2 6H-brompheniramine maleate-10.0
Species: Homo sapiens
Database: Enrichr library LINCS L1000 Chem Pert
Set type: genes differentially expressed after treatment with a drug or compound
Resource: https://clue.io/

Up-regulated or higher (71):
RMC1, HRH3, BAZ2A, GPAA1, ARHGAP32, FMO2, ARTN, DNAH3, CDHR1, FZD1, ERG28, GABRA4, AKAP13, FTSJ1, CLCNKB, ADGRB1, DSP, GBE1, SGF29, HOOK2, CUL4A, AMACR, GINS2, EIF4B, PTPRF,
CENPN, ASMT, DIAPH1, ECEL1, HADHA, NR1I2, MPC2, AAK1, VAT1, GNAI3, STAT1, KEAP1, PRKACA, CLPX, DSG2, ELK4, CCL22, ARHGAP33, GNRHR, ALDH6A1, SESN1, PCLAF, NAXD, FBXW10B, ALB,
CDK10, HBB, DNTTIP2, AMZ2, FYN, TLE1, ATXN7L1, ARID1A, APOOL, QTGAL, CD55, CD40, ELAVL1, ITGB5, BABAM2, IDH2, BAHD1, MAPKBP1, ATP9A, DRD1, CCDC22

Down-regulated or lower (72):
- ZBTB24 (zinc finger and BTB domain containing 24)
- IGHM (immunoglobulin heavy constant mu)
- VEGFA (vascular endothelial growth factor A)
- RBCK1 (RANBP2-type and C3HC4-type zinc finger containing 1)
- IGF1R (insulin like growth factor 1 receptor)
- B4GALT7 (beta-1,4-galactosyltransferase 7)
- BNIP3 (BCL2 interacting protein 3)
- KCNJ12 (potassium inwardly rectifying channel subfamily J member 12)
- KRT16 (keratin 16)
- ARID4B (AT-rich interaction domain 4B)
- PPFIBP2 (PPFIB scaffold protein 2)
- RAB11B (RAB11B, member RAS oncogene family)
- KIF22 (kinesin family member 22)
- SLC1A4 (solute carrier family 1 member 4)
- ARHGAP26 (Rho GTPase activating protein 26)
- RELB (RELB proto-oncogene, NF-kB subunit)
- ALOX5AP (arachidonate 5-lipoxygenase activating protein)
- USP15 (ubiquitin specific peptidase 15)
- TIMM9 (translocase of inner mitochondrial membrane 9)
- JAG2 (jagged canonical Notch ligand 2)
- HUS1 (HUS1 checkpoint clamp component)
- OPRM1 (opioid receptor mu 1)
- IFRD1 (interferon related developmental regulator 1)
- IDH3A (isocitrate dehydrogenase (NAD(+)) 3 catalytic subunit alpha)
- IFT81 (intraflagellar transport 81)
- ADAMTS7 (ADAM metallopeptidase with thrombospondin type 1 motif 7)
- CDK7 (cyclin dependent kinase 7)
- RFC5 (replication factor C subunit 5)
- ANKRA2 (ankyrin repeat family A member 2)
- ULK2 (unc-51 like autophagy activating kinase 2)
- INHBE (inhibin subunit beta E)
- AHCYL2 (adenosylhomocysteinase like 2)
- SMYD3 (SET and MYND domain containing 3)
- GPC1 (glypican 1)
- ATP6V1D (ATPase H+ transporting V1 subunit D)
- LAP3 (leucine aminopeptidase 3)
- ACBD3 (acyl-CoA binding domain containing 3)
- SASH3 (SAM and SH3 domain containing 3)
- SLC27A3 (solute carrier family 27 member 3)
- HMOX1 (heme oxygenase 1)
- USP7 (ubiquitin specific peptidase 7)
- NOX1 (NADPH oxidase 1)
- P2RY14 (purinergic receptor P2Y14)
- PPIA (peptidylprolyl isomerase A)
- CYLD (CYLD lysine 63 deubiquitinase)
- CHML (CHM like Rab escort protein)
- PHKA1 (phosphorylase kinase regulatory subunit alpha 1)
- MPP3 (MAGUK p55 scaffold protein 3)
- CREB1 (cAMP responsive element binding protein 1)
- HAVCR1 (hepatitis A virus cellular receptor 1)
- RPP38 (ribonuclease P/MRP subunit p38)
- ID4 (inhibitor of DNA binding 4)
- KLF9 (KLF transcription factor 9)
- HTR5A (5-hydroxytryptamine receptor 5A)
- P2RY2 (purinergic receptor P2Y2)
- CSHL1 (chorionic somatomammotropin hormone like 1)
- MVB12B (multivesicular body subunit 12B)
- EZH2 (enhancer of zeste 2 polycomb repressive complex 2 subunit)
- CDV3 (CDV3 homolog)
- IGFBP1 (insulin like growth factor binding protein 1)
- TBC1D1 (TBC1 domain family member 1)
- PHACTR1 (phosphatase and actin regulator 1)
- LIN7A (lin-7 cell polarity scaffold A)
- IGHMBP2 (immunoglobulin mu DNA binding protein 2)
- CCNC (cyclin C)
- CASP1 (caspase 1)
- TAPBPL (TAP binding protein like)
- DKFZP434A062 (uncharacterized LOC26102)
- SEC63 (SEC63 protein translocation regulator)
- NTRK2 (neurotrophic receptor tyrosine kinase 2)
- COPZ1 (coat protein complex I subunit zeta 1)
- DTNA (dystrobrevin alpha)
